Set: CPC006 A549 6H-necrostatin-1-160.0
Species: Homo sapiens
Database: Enrichr library LINCS L1000 Chem Pert
Set type: genes differentially expressed after treatment with a drug or compound
Resource: https://clue.io/

Up-regulated or higher (68):
SMC3, GH1, SRPK3, CD33, DYNC2LI1, GABRA4, RFPL2, SRC, ADCY2, ERC2, DNAH9, SLC29A1, PLSCR4, SPN, ZPBP, PODXL, HLA-DRA, SQLE, CALM1, SLC22A1, PLSCR2, GPR22, GFPT1, SSTR3, ASRGL1,
PLXNA1, MNAT1, UBE2C, RNASEH2A, MYDGF, AMDHD2, TRIM13, PPARG, SPINK2, RIMS2, SNCA, ATF4, POP5, DRD2, HEMK1, TMEM230, C2CD5, SLC30A10, NSG1, VAV3, CBLL1, ARHGAP33, SLC22A5, POLR3F, SIKE1,
GAP43, MAIP1, SLC38A7, SOD2, HBB, SERPINB3, COCH, PLXDC1, SLC38A6, FAM184A, CDC5L, CCR3, SRGN, SPPL2B, RPL18, JUN, ASMT, PLS3

Down-regulated or lower (30):
BRD3OS BZW1 CCDC91 CD86 CDC42 CHAC1 CTRB2 CXCR4 DLX4 DRD3 ERO1A FSD1 IL13RA1 ITGB1BP1 ITPR1 IVD KNG1 L1CAM LDAH LMX1B MPP3 NPM1 NPM3 NPRL3 NR4A3
PCNA PGRMC1 PPP2R5A SNTB2 TAFAZZIN
